Organism: Homo sapiens
Source: Harmonizome dataset Carcinogenome Chemical Perturbation Carcinogenicity Signatures
Set type: small molecule perturbation
Association: gene-small molecule perturbation associations by differential expression of gene following small molecule perturbation
Measurement: gene expression by L1000 assay

Increased expression (112):
CDC45 RELB ABCC5 LCN2 TRIB3 UBQLN2 MEF2C ST3GAL5 PPP1R13B GSTZ1 GLRX BACE2 MAP7 INPP4B CXCL2 CDPF1 TXNRD1 INPP1 NUDT9 RALB NOSIP MTHFD2 LSR CCL2 COL11A1
AARS1 SQSTM1 PEX11A FASTKD5 VAT1 RBM15B GPER1 MTERF3 GRB10 CTSH SATB1 UGT8 GPATCH8 MVP TFEB DYRK3 SHC2 PCK2 PSMD10 ALDOC ABHD4 SERINC1 SHTN1 DDX42 CIDEB
APOD GATA2 SLC25A46 SKIC3 OGDHL RPS6KA1 NNT C4BPB ADGRG6 MCF2L ICAM1 MAN2A1 CDA CREG1 ZFYVE16 SLC12A8 GTF2E2 IFNGR2 ATG4A RFNG AKR1A1 EIF4EBP1 GRB14 CLEC16A NSDHL
HAND2 TNIK PRR15L PRKRA MKLN1 STMN4 SNRPN NUP62CL MFN1 SLC67A1 PUM1 ARHGEF16 PRDX1 VNN1 CNPY3 DSG2 PHGDH EZH2 ZNF638 SEC31A PCBD1 HNRNPH2 PARP2 PLXNC1 SLC1A4
ALDH2 CEACAM6 HSD3B2 NKX2-1 RSU1 CLPX CDK5RAP3 RBM41 PPFIBP2 CYCS BLVRA ENTREP1

Decreased expression (91):
IARS2, CCNB2, TLCD3A, NUP85, CDC20, ZW10, LDHD, COG7, ITFG1, PCNA, TARBP1, CCDC86, PECR, ITGAE, EIF5, SLC35F2, PLK1, DNAJC15, RALA, GRWD1, GNAS, MYBL2, NCAPD2, CEBPA, POLG2,
WDR7, CIRBP, PCOLCE2, TSPOAP1, ZNF274, SUV39H1, SLC38A12, TBC1D10C, MRPS7, UBE2C, TENT5C, CDK1, CDC25B, TBC1D31, TMEM94, EDN1, CSF3, CCNA2, IRF3, DDB2, LOC122539214, ANKMY2, NFKBIA, RRP12, MIS18A,
TOPBP1, YEATS4, CCT2, KDM8, UTP25, LBR, MIDEAS, ARPC5, BDKRB1, TMEM100, BIRC5, SMNDC1, PCYOX1L, KCTD2, TSEN2, TCEAL4, RIN1, NFIL3, PEG10, AURKB, PUF60, CCNE1, P4HTM, CD96, WDR26,
ATRNL1, MRTO4, FANCF, PSMB6, RNF125, ITGAL, NUCKS1, CDR2L, PITPNC1, SMURF2, ZFP30, EML1, TRIM56, ADGRA2, ARL6IP1, SLC30A1

Set: CRCGN011_HEPG2_24H:G01
triphenyl phosphate 39.8 um perturbation at 24 h in HEPG2 (Carcinogenome)
